Organism: Homo sapiens
Source: Enrichr library HDSigDB Human 2021
Set type: gene signatures collected for Huntington's disease research
Resource: https://www.hdinhd.org/

Genes (1501):
NAA50, HSP90AB1, NSUN5P2, ALDH3A2, DARS1, GAA, SMNDC1, MROH1, EARS2, DHPS, USP16, CTAGE9, UMPS, CPNE8, PHF10, MRPL2, RPN1, TAPT1, TAF1D, DCTD, MRPS23, TMEM147, SLC30A3, ITPR2, FAM110C,
ANAPC16, SLC25A30, STAU2, RPS3, NUS1, TOM1, CTAGE4, GNE, MRTO4, SERPINB9, PIP4P1, BANF1, ZNF639, FOXL1, PPP1R15A, METTL2B, DPH2, UBB, EFHD1, RPP38, UGCG, DGAT2, LHFPL2, LRP8, NAA11,
FAM217B, WDR12, IPO4, SLC75A1, FAU, ZBTB35, SLC20A2, WDR89, HSP90AB3P, TBC1D31, EEF1B2, UBE2E1, NFE2L1, APOBEC1, EPOP, NKAIN1, DNAL4, MTRES1, SNU13, METTL3, GADD45A, ENTPD5, TMEM120B, ARHGEF2, DHFR2,
ALDH1L2, CLCN4, RPS27A, PHOSPHO1, INIP, MRPS30, CHEK1, GAR1, PNO1, SPRYD7, SIVA1, DIS3, TOMM5, RPS26, CISD2, TTLL11, CCNY, PPM1A, RCBTB1, USF2, PSMG4, ZNRF2, SLC7A11, OPTN, PRG4,
RPLP0P6, BOD1L2, CYB561, EXTL1, CHKA, TRIM35, TRMT61A, UFSP2, APTX, VTI1A, DDX59, RPL23A, SMG9, ABCF2, POLR3D, GSDME, GLRB, USP39, ELOVL4, APMAP, APRT, EIF3M, PPIE, ABITRAM, SLC30A4,
ALG8, LCORL, ITGB1BP1, PAG1, SHC4, CALCRL, STEAP1B, RNF149, SPNS1, RPS6, FOSL1, NT5E, ZBTB21, RPL23, JTB, HSD17B12, SPATA2, CCND2, ATG3, SDF2L1, MTFR1, GORASP2, IAH1, KICS2, MAPKAPK5,
SEC24A, PPID, NIF3L1, TFAM, STK39, GTF3A, KAT14, SLC30A9, RAD17, AK6, FRG2C, RNF220, RCC1L, ITGB7, TXNL4A, EIF4A1, CPEB2, CTSV, STEAP1, MRPS22, NEO1, NSA2, OTUB2, DDR2, FMR1,
MIPOL1, CHD1L, GOT1, NME6, DTWD2, GPNMB, THOC1, RPS19, DUSP4, SLC19A1, THUMPD1, GCH1, TAF1C, RPL36, CIART, GRN, RCC1, USP36, PNPLA8, RRAGC, ESD, NUP37, EIF1AD, NOP56, RBBP8,
RPS18, XPOT, GOLT1B, WASHC2C, TPT1, TARS1, HELQ, TRIM27, ZRSR2, NAGA, SUMO2, MTR, WDR43, TRNP1, TAF15, PPP1R15B, ACER3, DIABLO, RANBP1, ZNF800, ATP6V1F, HSDL1, EIF3A, CDK4, MDFIC,
RPL27A, YIPF6, MIOS, RPS11, RRAGB, POLR2M, NDFIP2, RPS20, GHITM, GLA, GRPEL2, DNAJC1, QTRT2, SLC4A11, PWP1, BEND3, CUL5, CHCHD4, PIGW, EVI2A, SMURF1, SOCS6, ALG5, KRR1, PTPRF,
RNR2, SLC38A1, SMIM13, YBX3, KCTD15, RBM19, SLIT3, CWC27, KRTCAP2, SQSTM1, MECR, RPL14, ANKRD13B, REEP6, NID1, CORO2B, EIF3C, PBDC1, KCNK5, ARPC5L, VPS8, TAF1B, HMGA1, ATAD3A, CHAC1,
TMA16, PRELID3B, METTL22, KAZN, LAMP2, FBXO42, SOAT1, EIF4EBP1, RPSA2, RAB39B, PEX7, BTG1, SERP1, FASTKD4, APEX1, PLA2G12A, NFXL1, CEBPG, ETS2, PABPC1, PRDM5, COQ5, PRKG2, AFG3L2, SLC6A17,
DHRS7, CTAGE15, EIF3E, SLC7A5, DUSP9, LRPPRC, BCKDHB, FTL, ASCC2, CASP5, TRMT1, VMA12, PRXL2C, HIBADH, SLC7A1, RPP25, PUM3, CCDC127, TRIB3, SLC22A23, NUDT5, DTWD1, ACOT2, GGNBP2, CTSD,
RAE1, AGK, NUBP1, FASTK, AREG, SAR1B, RAI14, SESN2, M6PR, UQCRQ, RPS14, DDI2, SLC25A46, ZNF566, GOLGA7, SETSIP, MARS1, MIA2, ATXN2L, UBA5, RPL29, GTF2A1, AGAP1, ALG1L2, PRKCE,
TENT2, SLC25A37, CSTB, WDR74, FAM169A, EIF3I, ANK2, PTP4A1, STIM2, WASHC2A, LONP1, PRMT3, TMX1, GPATCH4, PARD6A, ATAD1, HSPA5, FAM171B, AKR1C3, TXNDC9, CYCS, RPF2, CLCN7, WDR46, CDKN2AIP,
NUP210, LLPH, ACOT13, BET1L, NME2, GAS5, CREG1, PSAP, ACP6, RPL28, EIF3D, HSPA4, TMEM150A, DPH3P1, MTDH, DUS2, TMEM186, TMEM161A, GPR108, SMYD5, SLC25A5, SLC25A40, CLDN12, STC2, ATP6V0B,
PTTG1IP, ZMYND19, CBR4, HSPE1, TIGD2, DRG2, FADS3, DIP2C, RPL21, LEPROTL1, HSCB, YPEL5, IL18RAP, TMCO1, RPLP0, TOMM20, TENM4, TMEM250, ANP32B, PRL, CDSN, SRPRB, RBM39, RBM17, NFX1,
PA2G4, TSFM, UTP25, ZNF655, PGAP3, ALYREF, TAF4B, FAM135A, OSER1, HEATR1, TMEM33, PLBD2, RCL1, RACK1, COPS7A, DERL1, CCT4, UBE3D, MTLN, HAX1, ZDHHC6, UBAC2, RPL27, FAM174C, PPAN,
LCK, IGFBP4, HSPB6, PDXK, ZYG11B, BAX, COMMD8, RIC8A, SMIM10L1, HTATIP2, NUP62, SERPINF1, TEFM, DENR, NHLRC3, ITFG2, CHRAC1, NOA1, RAD9A, NAGLU, SMIM20, GARS1, LEMD2, RAB28, PGLS,
NOPCHAP1, HGH1, CCDC3, TMEM268, STRBP, JADE3, PTRH1, RABIF, SELENOI, PON2, RPS6KA2, EEF2, ABCC4, TMEM97, RUSC2, VARS1, RPL15, SAMD8, HOXB9, FBXL2, SCARB2, MPHOSPH6, RABEP1, PTP4A2, MRPS18B,
EMC4, CASP4, TOP1MT, RRP1B, FNIP2, ARHGAP33, TIMM10, BNIP1, NAP1L1, FAM50A, MARCHF8, KLHDC1, PTP4A3, MTM1, METTL2A, POLE3, WDR77, COMMD7, UTP14C, SEC11C, CCDC59, SLC1A4, HSP90B1, GALK2, LSG1,
CA6, GNPDA1, PSPH, DHRS7B, FNIP1, P2RY2, TNFAIP2, GPR75-ASB3, RARS1, COMMD6, RSL1D1, UTP14A, RNF187, MMP19, MSI1, NABP1, GSTO1, RNF130, RPL4, NOMO1, ETV5, MIF, WDR36, PLPP2, SHTN1,
STBD1, MAPDA, CNDP2, UBE2Q2, CLINT1, PLEKHA3, COX10, MGLL, G3BP1, NARS1, TRIM37, RHOBTB2, PMM1, ZFAND2A, VAPA, RNMT, ADAMTS14, RHOQ, ATP6V1B2, FTH1, ERMP1, BCCIP, ECSIT, GTF2IRD2B, RPL5,
PRPSAP2, SCO2, PLP1, TSKU, FRG2, AASDHPPT, TIMMDC1, DESI1, TMEM209, RIOX2, VLDLR, CRCP, ORC2, RNF146, CEBPB, PRUNE2, TYW3, DDX31, TIMM44, RPL8, IMMP2L, SEPHS2, SEPTIN3, CHCHD10, PRMT7,
PRRC1, XDH, PGAM5, GSR, RNF11, FBXW2, SRSF6, TRIM44, RFESD, B4GALNT2, BAG1, NOAZFP, CENPV, C1QBP, ERLIN1, AVIL, NDEL1, SSR4, FGF21, SIAH2, SLC35B1, ALDH7A1, SFT2D2, USB1, INPP5B,
RPP40, HILPDA, YARS1, ATP2A3, TRMT6, CDK8, ATF3, AK4P3, THEM4, TRMT10C, TM9SF2, AMZ2, MGST1, UXT, TAF1A, PEX12, WDR41, CLIC4, RPL7A, ASB3, FRG2B, PDXP, SSBP1, LARP1B, CAMK2N2,
RDH13, SLC7A3, LARP1, RTN4R, REXO2, MRPS27, PSMC2, GPR137B, ABCB1, DCBLD2, FKTN, BBS5, ERO1A, GABARAPL3, RPS15A, ASNS, RHBDD3, LACTB2, GNL3, ADH7, HSPA9, TBC1D2, TMED2, SEC61A1, PLK3,
ATAD3C, GDNF, MRPS10, ATP6V1D, PTPRG, GTPBP2, AKR1C2, SERPINB6, TARS2, MFSD1, MED10, EEF1AKMT4, TADA2A, SYS1, UTP15, ZFYVE9, GALM, SMAD1, GPR85, DNAJC2, MPHOSPH10, TSPAN4, PPM1H, RPL19, CNPPD1,
CEP63, CYC1, DNAJA3, COMTD1, WDR4, NUPR1, RPS26P11, CD164, FKBP4, NR1D2, NEK1, B3GALNT2, NUFIP1, RBM3, CEP126, AKR1C1, GYS1, PABPC3, ZNF511, GATC, QSOX2, AKNA, ASCC1, CTAGE6, MTHFD2,
TUBB3, RRAGD, CERS2, MAOA, TBCEL, SSRP1, AIMP2, GCLC, ATG10, HOOK2, RIOK2, FLRT1, RAN, DNAJB9, FAM114A2, DGKD, DDX21, TOMT, EIF1AY, PDGFA, SNUPN, CCNH, OFD1, FKBP1C, CRLF2,
TFRC, SNX5, UBC, STARD7, SLTM, TBPL1, FKBP11, PCOLCE2, RPS5, SUMO3, STARD3NL, ATP6V1H, RBM34, ZZZ3, OGDHL, RAD1, RPL17, PGK1, SCAMP4, ZNF777, EIF1, TMEM38B, ZNF598, TIMM23, NME1-NME2,
NSUN3, RPS2, KLHL22, AZIN1, HTRA1, INSYN1, GRAMD1B, ZPR1, CCDC47, ACSF3, HSPD1, DDX54, PCK2, RECQL4, COQ2, CLCN3, DYM, PPIB, MAZ, ORC4, TPT1P8, CDC42SE2, TMEM70, NADK, ANGPTL6,
TBC1D5, SLC3A2, APBA3, TATDN1, SLC1A5, ASS1, SLC6A8, LMO4, MTG1, SLC16A1, SLC35F2, KANSL2, TTI2, COASY, PIM3, UBLCP1, ADI1, NUP54, TRIP13, LAP3, NOLC1, NOL9, PTGES3, CUL2, RABGGTB,
NOC4L, CR1L, DNAJC11, GATA4, NCEH1, BAG5, MCM8, ZBTB18, CDCA7, IMP4, IMPACT, CEP57, SNRNP27, EEF1G, WFS1, UAP1L1, CAB39, MRPL3, FOXJ3, RRP9, PECR, ATF6, SCPEP1, IBA57, XBP1,
RARS2, RIOX1, SRFBP1, SLCO4A1, UBXN8, HERPUD2, CLN8, FIP1L1, SPTLC1, TRMT112, CHD2, HEMK1, IFT52, MED8, UGT1A6, TMEM68, AIG1, CPOX, SYPL1, WIPI2, MID1IP1, POLE4, PABPC4, DDIT3, NSUN5,
RPIA, DPH6, GNAT2, PAOX, HNRNPF, ANXA3, MEMO1, SYNCRIP, CPSF3, VEGFA, RSL24D1, VPS35, SMAD2, RPL13A, HYOU1, SLC39A11, MTHFD1L, P2RX4, NAA25, MTCH2, IARS1, SLC43A3, NARS2, ABCA8, CR1,
TMEM117, TPRKB, DDIT4, FANCL, NDRG1, DNAAF10, UPF3A, LRRC59, DDX52, ALDH18A1, RHBDD1, SLC25A51, ATF1, AVEN, SRD5A3, MTHFD1, RPL10A, ZNF317, XRCC6, PVR, SLC38A2, RRM2B, TRMT10A, EEF1E1, ITPK1,
DUS4L, RPL22L1, RBCK1, POLR1C, XRCC5, TMEM126A, NUDCD2, TIMM23B, LRTOMT, IMP3, SGPL1, PLAUR, TMEM144, TRA2A, DPM2, MTBP, PHB2, ALG1, TRMO, NAT10, NOMO2, RPS17, TCOF1, EBNA1BP2, EIF2S1,
ENPP5, DHFR, TBCE, NOP14, HCCS, MRPS28, SHMT2, PDE4DIP, LONRF1, ERN1, RBM7, CMSS1, GREM1, NIBAN1, DHRS3, COQ10A, CHCHD3, AKT1S1, UFL1, SLC25A44, CRPPA, PTRH2, HERPUD1, NAPA, SLC9A9,
IRAK1BP1, PIEZO1, MBD3, WDR73, NOP2, EIF3CL, REPIN1, CES1P1, DNPH1, VPS26A, STT3A, RRS1, TAF9, KLF4, SHC2, CLN5, RANBP9, RNF7, SNHG15, FBXO7, DDX27, ATG12, KDELR3, SARS1, STEAP3,
AMZ1, FLVCR1, BCAT1, WARS1, SPOPL, CHMP2B, EREG, MYBBP1A, SRGAP1, EIF2S2, NOL12, SLC25A28, NUP43, PAQR3, TMEM86A, DDX18, IPO7, RCC2, RRP12, GGA2, KLF9, EIF5A, ATF5, ARIH2, PPRC1,
CXADR, TAF5L, TMEM192, PCSK6, TRUB1, USP10, MCOLN1, HSP90B2P, CYP20A1, HK2, SLC35A1, NUDT9, SMIM29, IGFBP3, LAMTOR3, PARN, EEF1A1, EXOSC1, SQOR, JADE1, RPL32, PSAT1, CD320, RUVBL2, MRPS5,
CINP, NHP2, CRY1, RPL6, CTSL, AK4, UBE2K, TSEN54, PUS1, DTD1, CHCHD6, NUCLEOLIN, MKNK1, PDIA6, CCT5, ERICH1, SINHCAF, ITGB2, NUDCD1, ODR4, TIMM8A, GRINA, ARID5A, MCFD2, PEMT,
HSPA14, FKBP1A, NCOA4, SEH1L, RAMP3, GPT2, SH3BGRL2, FAM185A, IVNS1ABP, SGTB, GNPNAT1, DPH5, AHSA1, WASHC5, CHCHD7, KIAA0319L, TIGAR, SEL1L, EIF5AL1, SPRING1, MFF, UBE2W, CANX, THUMPD3, SNHG6,
UTP18, YIF1B, BECN1, EIF5, FDX2, RNASEH1, UNC5B, CNBP, RBPMS, EPS8, ADH5, UBA3, HLF, SCLT1, SLC9A8, GNS, ABCE1, ATP6V1G1, TOMM40, NCLN, SDR39U1, ZFAS1, RPS9, SRM, CAMK1,
JDP2, RAB34, ZNF791, KDSR, PES1, SLC25A52, ATIC, THYN1, MRPL47, MAFG, DDRGK1, MRPL57, SAT1, FLCN, STARD5, ARFRP1, GPC1, SLC39A7, ARHGAP22, ABCB8, CZIB, RORA, CES1, FAHD1, HNRNPA3,
ATP6V1C1, CEP83, TWNK, IL1RN, NCBP1, TIMM9, HDDC2, GTF2IRD2, TGOLN2, RRP15, AARS1, PUS3, DGKH, MOSPD1, SDAD1, KAT8, POLR3E, NOC2L, PTPMT1, MAFK, UBXN4, URI1, TRNT1, TMED3, SLC5A6,
SET, N4BP2L1, NFU1, WNT7A, MTRR, ADGRV1, SUCLG2, GFER, UTP23, AKAP1, NPM3, BZW2, LYRM4, NPM1, SLC6A9, ABCF2-H2BK1, GNG5, CEP78, TGIF1, SNAI2, COPRS, TCEA1, MRRF, MRPL27, SMYD3,
TOMM70, MAFF, GAREM2, KCNQ1OT1, STAMBPL1, FRRS1, HMOX1, RET, NEU1, CC2D1B, BRD3OS, ZNF593, ANGEL2, PSMG1, RPP14, AGPAT5, GTPBP4, SLC25A39, HAPLN4, TSR1, RPS13, JAGN1, YBX1, GLCE, IFRD1,
YRDC, FAF1, ARL8B, EIF2B3, PVT1, METTL1, RPS4X, ABRAXAS1, IFRD2, TLK2, CTNS, CCT2, HNRNPAB, TEX264, NPC1, MREG, QDPR, NRIP2, NFKBIL1, RTRAF, TMEM234, HUS1, NAXD, ABHD5, POLR3H,
CARS1, PHGDH, GDF15, OSBPL2, PPEF1, ANKRD1, SLC35H1, MAK16, GNPTG, LYPLAL1, ASAH1, POGLUT3, ATP6AP1, HPS3, ACOT1, DKC1, RASSF5, DTNBP1, OXNAD1, SGF29, NR2C2AP, CACTIN, NOP9, KLHL21, WDR75,
MCRIP2, RPS16, PPIF, CTSA, TMEM42, XYLB, AKR1C4, MRPL24, QTRT1, NOP16, PREP, SNHG8, VEGFB, CPSF4, ING3, COMMD3, HBS1L, TRIM46, RMC1, HDAC4, GTF2H1, LDLRAD3, YAE1, PARL, LONRF3,
LYAR, LRRC27, TFB2M, LMBRD1, RPS7, MRPS17, AATF, LAMTOR1, CNPY2, SLC2A1, SLC39A6, FBXO9, HEMK2, FARSB, EEF1A1P5, PPARG, CLPP, ENPP2, EMC6, ATP1B3, UBE2I, NOMO3, ETF1, ATR, DENND4A,
PRDX6, ARL14EP, WDR3, NOP58, CRLS1, ODC1, OLA1, CRABP2, SS18L2, SLC25A33, RPL30, DPP7, NOC3L, B4GALT4, FITM2, RPL22, STRAP, ANKRD49, CCDC107, NUP188, RPS23, CCNQ, LGALS3, MBD2, JMY,
CSGALNACT2, DNAJC27, SLC61A1, TMEM181, FUCA2, HHIPL1, ZCCHC9, PPAN-P2RY11, GABARAPL1, ZBTB44, EXOSC5, RPL18, RXYLT1, ARHGAP12, SLC19A2, PLAGL1, RCHY1, UCHL3, ANKRD12, NME2P1, UNG, TFAP4, ATF4, TXN2, AIMP1,
SRP19, SPG21, MTERF3, NUCB2, MPV17, PWP2, ZRSR2P1, STAM, MIB2, ERLEC1, SYT7, RPL9, ROCK2, EIF1AX, RPS3A, ZNRD2, SNX10, NACA, ABHD15, LAMP1, EMC10, PCGF6, GNG5B, EPRS1, HMGA2,
CTH, DPH3, GNL2, BCAP29, GEMIN5, TMEM154, SASH1, METTL25, SOCS2, CCDC137, ZNF202, CCDC91, WWP1, TMEM238, NAF1, RRAGA, CHD5, IPO5, NAGPA, ACP1, CMTR2, PSMC6, DLD, ATP6AP2, STX3,
ABCB6, TMEM39A, RPS8, RPSA, DOHH, EEA1, EAF1, POLR1F, NFIL3, CALU, PPARGC1A, ALG11, IFT172, RAB7A, CYB5R1, LTV1, CLUH, UIMC1, CD63, PORCN, RPL37, CBARP, CTSB, OSGIN2, CDPF1,
GOLGA5, ATAD3B, PAPPA2, RAB5IF, CTAGE1, MCM2, TXNRD3, BET1, ALOXE3, SMYD2, NDUFAF4, PYCR1, MT-TY, JOSD2, LAS1L, SIL1, SLC38A7, ECD, SHMT1, GET3, RPS10, CTAGE8, TARBP1, GTPBP10, MTFR1L,
SMOX, HEXA, GPN2, NSUN2, CLPTM1L, DUSP3, EMC7, PSMG2, NIP7, GFRA1, NLE1, PSME3, FYN, SRXN1, RPL12, CFL2, MOB1A, PDCD2, TXNRD1, PPIP5K2, RNF157, SNHG5, BOD1, DHRS9, TPP1,
TMED1

Gene list: Genes Up-Regulated In Meclizine Treated STHdhQ111 Vs Control GSE129143
Study: GSE129143
